Gene set: FCRL5
Species: Homo sapiens
Database: Harmonizome dataset LINCS L1000 CMAP CRISPR Knockout Consensus Signatures
Description: Fc receptor like 5 (NCBI Entrez Gene Database, 83416)
Link: https://ncbi.nlm.nih.gov/gene/83416
Set type: gene perturbation
Association: gene-gene associations by differential expression of gene A following perturbation of gene B
Measurement: gene expression by L1000 assay

Increased expression (250):
G0S2, BEX1, GNAS, CHEK1, CITED2, CRISP3, KRT13, CD9, STC2, PEG10, CA2, INSR, ELANE, BHLHE41, MEIS2, KCNK3, ETS1, ASAP1, TRIM29, KRT19, AZU1, HACD3, COL6A1, YBX3, FABP4,
MXRA7, MS4A3, YWHAH, DHRS2, DDX42, ATAD2, POSTN, ZNF395, PAPSS2, CYB5R2, WASF1, EMP1, TACC1, BCL2L2, PEG3, SERPINA1, SLC38A1, GNA11, CEACAM8, DKK1, PSCA, ALOX5, SPRR3, GABRE, FKBP4,
MID1IP1, ACTA2, PLEKHM1, CHI3L1, EPB41L1, PITX1, ARG2, USP11, UBA6, HSPA9, ARNT2, PTK2, AHCYL1, SOX9, FOLR1, C2CD5, DDX21, CCP110, LHFPL6, KRT14, KRT17, CX3CL1, ANXA3, PPP1R16B, ARHGAP32,
DTX4, EZR, ANO1, ADCY1, LMAN1, AUTS2, SLC2A3, PTGIS, SLC31A2, NIBAN1, SIRPA, RAPGEF5, RHOBTB3, PFKP, PLAAT3, SUPV3L1, ASPH, PRTN3, LTF, ADM, TAGLN, SLC6A8, CD74, PXDN, SMC1A,
RTN4, NEFM, SRPRA, CA12, CLDN10, WNK1, TMCC1, MYOF, AGPAT5, COL5A2, FNBP1, ENOPH1, STX4, STK39, MSLN, FGFR2, PRNP, SPRY2, DEFA4, LITAF, AMPD3, MMP2, MPO, SLC6A3, MECP2,
AGAP1, EXOC5, TIMP3, SNAPC1, WASHC5, SLBP, SLC27A6, PPP1R3C, FGFR1, JCAD, ADD3, BLTP2, MN1, TRIB3, MXRA5, BRD4, SLC35G2, S100A12, ZW10, EIF2S3, TOX, PTGER4, NPIPA1, SLCO3A1, SYNE3,
CSNK1E, LOX, BGN, SCPEP1, SLC7A5, SLC7A11, SIRT3, P2RX5, HOXC10, CDK18, GPI, IVNS1ABP, NCK1, MYL9, PDZD2, TYMS, SCNN1A, HCRT, ZNF281, TULP3, MAPRE2, LOXL2, FOXD1, L1CAM, CYP4B1,
IGLL1, BCAT1, FAM120A, USP34, ADAM10, MID1, LEF1, SMARCC2, C14orf132, LMO2, COTL1, NUPR1, GNA13, NIT1, LARP6, PMP22, GMCL1, PKD1P1, TPPP3, TGIF1, POU2AF1, CCN3, CMAS, HOXC6, ZMIZ1,
C5AR1, ALOX5AP, BMP2, PDHA1, SAP30, CYP26B1, PPL, SNHG14, TBC1D16, LARP1, ST3GAL1, CREBZF, DDR2, PNMA8A, DNAJA3, CANX, HLA-B, RGCC, LIMCH1, VSNL1, CBX6, FBXO2, CTNND1, TFRC, MB,
PNMA2, BPI, TMPRSS4, ADIRF, FXYD2, DPAGT1, RRAGD, H1-0, HK2, CAMP, UCHL1, TCN1, EREG, NCOA3, COL6A2, ZFHX3, CLEC5A, CHST1, SGCE, PFKFB3, SCRIB, CLCA4, SDHA, HSPA4L, VAMP1

Decreased expression (250):
TXNDC9, BCHE, TFPI, CXCL14, PLA2G2A, MT1F, KLF10, ECI2, SERPINB6, IFI27, IFI6, HOPX, IFITM1, SLC1A1, CDC42, TSPAN13, ISG15, TCIM, STK10, F2RL1, UTP14A, SLC30A1, EIF4E2, ANXA6, IGF1,
EGR3, FKBP11, TFF3, JCHAIN, BMI1, YTHDF1, FLRT3, TSPAN4, GAPDH, AGTR1, IRF7, MT1G, HMGCS1, HAL, FMO5, GSTA4, RAMP1, NOTCH2NLA, APOC2, SLC44A4, PRDX4, ABCG2, MT1M, DNAJC12, C1orf115,
TNC, FAM30A, RPS27L, LSM2, UGT2B28, CFH, IL33, TEX10, SATB2, SLC15A2, MSRB2, DIPK1A, CLCA1, DDX11, HCLS1, UBE2E1, CD59, TSNAX, TKTL1, ACP5, ELK3, KRT10, COMMD3, MT1H, SEMA4C,
SCAND1, DCXR, DDX60, PRKACB, PON2, AMACR, CGA, CPVL, RGS10, IFI35, CASP10, MT1E, UGT2B4, VAMP8, CHRDL1, SMPDL3A, TM4SF4, MS4A4A, F12, PPBP, LYRM4, MT1X, AKR1B10, PHLDA2, FABP1,
PLEKHF2, DPM3, AKR7A2, PAGE4, CUTA, TMEM14A, WASHC3, IFITM2, ARID4A, CYP3A4, CFI, UGT2B15, H2AC6, FIS1, CPS1, DNASE1L3, MLPH, APOC1, IER2, FGL1, ZNF589, TXNIP, TMSB15A, LORICRIN, DERA,
MPHOSPH6, FEZ2, SNRPG, AGR2, MCTS1, RPP40, ESR1, ICAM2, ABCA8, BIN1, PIN1, TMEM100, MT1HL1, PIN4, NPRL2, LSM5, NEDD9, RLIG1, TCEAL1, BASP1, ZNF124, GNG11, SP110, CREG1, TBC1D4,
NIT2, SPON1, MX2, RARRES1, HGD, CHCHD7, SAMSN1, HSD17B8, P2RY14, CTSK, TYRP1, DES, DSC1, KRT20, DUSP3, TIMP4, IL6R, SCUBE2, RPL36, ZFAND6, SELENOP, EFNA1, PPP1R2, IER5, CD48,
CKS2, RAPGEF2, ZNHIT1, AKAP7, PCTP, TMEM14B, RHOC, FCGR2B, BAG3, LY86, CCL21, FAM162A, YPEL5, PFDN4, KDM5D, CD302, FGF13, MLF1, TRIAP1, LAPTM4B, SERPINF1, HSD11B1, HPGD, HEPH, TMEM106B,
GRIA2, TOX3, ABHD6, MAN1C1, PTPN2, ABCB1, CHIC2, LXN, ELAPOR1, SPCS3, C4BPA, SMARCD2, CDK17, GSTO1, MAP2K6, ERAP2, LSP1, C1QTNF3, FGB, MMADHC, OAS2, PLXNC1, H2BC12, SELPLG, CBR3,
FST, RCAN1, COMMD9, ZCCHC10, THBS1, CYP2C9, BPHL, PDLIM1, RAB5A, LIPT1, SFPQ, DSG1, ARID4B, QPRT, THOC7, BAG2, TEFM, RPL26L1, NSL1, SPINK4, TPMT, PGF, CYRIA, NDUFB7, FGGY
